Organism: Homo sapiens
Source: Harmonizome dataset CM4AI KOLF21J CRISPRi Gene Perturbation Atlas
Set type: gene perturbation
Association: gene-gene perturbation associations by differential expression of gene A following perturbation of gene B
Measurement: gene expression by RNA-seq

Increased expression (209):
TNFRSF13B, RRAD, OR10A6, CCL1, WT1, GJB1, UCP3, HBA1, FAM90A1, C6orf58, CASP4, GLYAT, LRRD1, CTRC, SDR9C7, ASPDH, SPINK6, AKR1C2, PGAM4, DNASE1L3, PON1, SSMEM1, NUGGC, RLN3, SPDYE11,
S100A3, NPIPA3, PRDM12, LGALS2, CYP7A1, MYL4, SLC10A6, ARRDC5, TMEM71, MYOM3, MOAP1, TRIM74, SLC39A2, TRPV5, SFTPC, CACNG1, OR1L8, EDDM3A, OTOL1, CATSPERH, MCHR2, BEND2, GPX6, HBG2, MLN,
ASB4, OR52E4, ABCA8, SYT15, YIPF7, GBP5, NHERF4, CTXND1, H3C14, SERTM2, ARMH2, TEX13C, PPDPFL, GSTT4, ALDOB, RNF186, ROPN1, UQCC3, NR1I3, CBLN3, FCGR2B, KCNG4, IL31RA, TRIM67, LIPC,
ZNF98, FAM174A, AWAT2, ABCB11, NPIPB8, IL1RN, PLD4, SAA4, CLDN22, UBL4B, MIP, BHLHA9, PDE6C, CEACAM16, HTN1, CYP1A1, SCML4, RNASE11, GOLGA6D, NPBWR1, POU6F2, POU2AF1, AQP7, BTNL9, ONECUT3,
CLEC7A, APOH, LRCOL1, OXGR1, EDN3, CST5, DQX1, C2CD4A, SEC14L3, CARM1, POTEM, SH2D1B, DCN, TYR, KCNA5, OTP, CPN2, CLEC18A, HOXA1, INCA1, C20orf144, RGCC, LY96, ITGB6, AGAP1,
PLA2G12B, DMRT2, MAGED4B, CHST5, OR51I1, MAPK8IP2, APOL4, UBD, CHRM4, FUT6, USP17L2, FAM25G, CMPK2, PCDHGA12, BIN2, OR10G4, C5AR2, OPN1LW, GREM1, NCF1, TSPAN32, MAGEA12, DHRS7C, AGR3, TCN1,
KIF12, IGSF8, CSTL1, C22orf42, RAE1, SERPINE3, PKIA, UBE2Q2, ATL3, HLA-DMA, MRPS14, TMEM9, SLC25A37, BCL11A, MTCH1, RNF19A, ARID5B, MMP12, RNASE4, FZD3, TCTA, MTFR1, CYB561, CACHD1, GJB5,
UGT2A1, TMEM208, FAM199X, IKZF2, STAP2, SNRPA, TMT1A, LRP1, CACNA1A, AP1M1, PSMA2, RPS12, CYB5A, NCAPD2, MOSPD1, MMD, FUBP1, DMRTA1, MECR, SNRPC, RBX1, PPP1R11, MYLK, ZBTB18, GNA11,
CAPN9, NECTIN4, MASP2, POTEJ, KPNA2, DRD3, GDA, OR2A1, ZNF282

Decreased expression (101):
SPINK13, LTF, PGA5, HAMP, PIWIL3, LRRC43, FBXO31, OLAH, TRIM24, PCDHB11, PCDHA7, SRL, DUXB, NPPC, TDRD1, SMCO3, ETV2, CD177, KCND3, CYS1, NPIPB2, DAW1, CD27, CCNI2, TRIM7,
LOC124904542, KCNA7, FBXO10, TAFA3, PRR35, PLPP4, SMPX, ADM, NXT1, TLK2, FCHSD1, KCNH1, CFAP73, HERC3, TBC1D2, POLR2J2, HNRNPAB, MIER1, OVOL2, TM2D1, STXBP6, EFHB, LENG9, RALGAPB, EGFLAM,
RNF112, LRRC3, SLC9A1, GATD1, GSDME, ADIRF, SLC5A5, RPGRIP1, STPG1, CEP131, MYLK4, SERINC1, MMP28, TBX15, WDR75, POFUT2, FAM217A, PUS7, PAOX, RER1, B3GALT1, PAK3, DHTKD1, CXCL2, RPS21-DT,
NBAS, SIL1, HRC, TLR2, LAMA4, NSA2, PAH, SRRM1, ZFP92, GAGE10, HECTD1, GRHPR, MVD, RTCB, UAP1L1, CBR4, TNFRSF10B, PLXNC1, CDC73, MACIR, DNAH5, DDX21, PHC2, SRRM5, KLRB1,
DHCR7

Set: GAS2L1
growth arrest-specific 2 like 1. This gene encodes a member of the growth arrest-specific 2 protein family. This protein binds components of the cytoskeleton and may be involved in mediating interactions between microtubules and microfilaments. Alternate splicing results in multiple transcript variants. A pseudogene of this gene is found on chromosome 9. [provided by RefSeq, Jul 2013] (NCBI Entrez Gene Database, 10634)
